transfection with siRNA targeting metastasis suppressor DRG1 GSE53668 mcf7:262
Homo sapiens, Enrichr library MCF7 Perturbations from GEO

Study: GSE53668
Set type: genes differentially expressed in MCF7 cells after a perturbation
Resource: http://www.ncbi.nlm.nih.gov/geo/

Up-regulated or higher (475):
SSR4, LOC100506847, ZCRB1, CYB561, TIMCC, DBF4, GSKIP, PRDX1, TUBD1, ATP6V0D1, KYNU, RNASEH2A, TDP2, SNX6, KPNA2, COMMD8, ME1, RHOBTB3, PDHB, DECR1, H2BC7, PRDX5, CLDN7, AP1S1, CD24,
RPS6KB1, ARPP19, ARPC2, DCPH1, TMEM147, ASS1, RNASEK, NELFCD, RTN4, MRPL10, ATP5PF, TATDN1, LINC01003, MRPL22, TMEM126A, ITGAE, ARPC1A, CHCHD1, GPX4, TMEM60, PFN1, BAG3, TSEN34, SPTSSA, PSMB3,
BZW1, VKORC1, PRELID1, RMI2, SCOC, EMP2, SCRN1, CD81, DBI, PPP1CC, TJP1, TMEM9, BCAS3, NTAQ1, RPS14P3, STARD10, C17orf58, SUCLA2, ABRACL, WDR83OS, CALML5, ERP29, PKIB, RPS8, SERINC5,
PLOD3, SNRPC, ACTL6A, ATXN7L3B, PRSS23, PRDX4, SNHG8, TPRG1L, DYNLT1, PSMC3, NPY1R, TIMMDC1, RHOD, EGR3, GCSHP5, MAP1LC3B, H3C10, ATP1B1, PIGP, C1QBP, STK24, CNIH1, CA2, NOP10, B3GALNT1,
SNX3, GNB2, GARS1, MRPS24, KCTD3, SF3B5, LAMTOR5, ID1, CAP2, PRDX6, RPL36, SEC23A, PGAM1, EDF1, HADHB, COX5B, SNHG6, APRT, JTB, SYNGR2, RDX, SPINT2, CIAO2A, ISCA2, ZFAS1,
CSNK2B, BLOC1S2, SSB, BOLA2, ID3, CHCHD2, RAP2C, COPS5, ENOPH1, MRPL53, NME4, ZNF146, DYNLT3, TNFRSF12A, NEDD8, QARS, COX6B1, EFR3A, GNG5, CDK2AP1, NDUFB5, VBP1, BTG1, SNRPD3, RHOC,
GOLPH3, HMGB3, LYPLA1, HEXB, PPP1CA, TPD52L2, ARMCX6, NDUFA13, MIF, THAP12, DNAJB11, EEF1A2, HEBP2, SEC11A, NECAB1, HSPA1A, GDE1, LAPTM4A, ARMCX1, AK3, CUTA, MAL2, DAD1, MAGED1, ZNG1A,
PEBP1, RAB6C, DDR1, MTCH1, NDUFA8, TOMM6, HSPB1, H2BC12L, H1-2, GINM1, RBX1, ISOC1, DHX40, GTF2IP1, C12orf57, TM9SF2, PPP4C, IARS2, CYC1, FIBP, NDUFA12, ARF5, PSMD10, NET1, PUF60,
FIS1, SUMO1, MANF, SLC25A1, TSPYL4, NAA38, MMADHC, PCMT1, ARPC5, NPTN, UBP1, SUCO, NDUFA3, LAMTOR1, SPAG7, SCD, PPIC, UBE2A, LTA4H, PNMA1, RAD21, H2BC12, FZD6, LAPTM4B, ARL8B,
KIAA1191, PPIF, TMEM14A, CCNG1, NDUFB1, THOC3, SMG8, TTC19, DDOST, GPI, MDH2, ANXA9, RNPS1, FBP1, SF3B1, YWHAZ, PDIA6, H2BC5, PRR13, HMGN3, RNFT1, SOD1, CAPZA2, TOMM7, BZW2,
RBBP7, IFITM3, HIKESHI, AP3S1, CLIC1, SETP4, PPP2CB, TOP2B, PPA1, RRAGA, BMI1, YWHAQ, SEM1, PDHX, STUB1, AHSA1, DDIT4, EEF2, PSMC5, ZFYVE21, NHERF1, DEK, BOD1, UQCRH, STRAP,
DYNLL1, TMBIM6, LGALS1, ARL6IP1, TMEM258, PFN2, ARL6IP5, UBE2S, GTF3C6, CTSL, ELOC, SEMA4C, UQCRFS1, ISG15, UQCRC1, SPCS1, RAP1B, RCC2, UBE2E3, ARPC1B, GABARAPL2, ATOX1, CEBPB, IER3, NDUFA1,
VAMP7, ECI1, ATP5F1B, AP2M1, KLF10, NOL11, SULF2, LOC728825, CDC26, TMEM135, COX7A2L, NDUFS3, EIF3I, UBE2M, BEX3, FERMT2, GSTM3, C12orf75, NAXE, H2BC21, RNF139, TMEM14B, BRK1, H2BC6, NAA50,
SLC7A5, SPPL2A, MRGBP, PSMB6, ID2, NPC2, NIPSNAP2, LTAP1, SEMA3C, CLDN3, GHITM, ADIPOR1, TAF7, DPY30, SMIM15, IFITM2, HIGD2A, MRPS21, TMEM243, NDUFB4, BTBD1, GREB1, ALG8, CD164, MICU2,
MTPN, SDCBP, ATP5ME, TST, REEP5, USP32P2, HSD17B10, OAZ1, POLR2K, ATP6AP1, HSP90B1, BLVRB, SLC35A1, MRPL36, ATRAID, CKS1B, BASP1, ATP5MC2, SEC61B, AMZ2, AP2S1, SELENOF, PARK7, KRT8, RAB10,
TPI1, OTUD6B, TAGLN2, TAX1BP3, SLC35B1, PSMD8, NACA4P, HACD2, OXA1L, RASEF, ZNF217, LDHA, SELENOT, UQCR10, H2AC19, CHMP2B, CETN2, VDAC1, RAB25, POLR2J, RPA3, HENMT1, OST4, GAS5, PCBP1,
ZWINT, SMIM26, EIF2A, DPM1, DAP3, ATP5MC3, CDIPT, IRF2BPL, CLIC3, TBCA, NDUFB11, SLC25A6, H2BC9, YME1L1, TMEM205, ADNP, STARD7, LAP3, SELENOS, MZT2A, CXXC5, STAG2, RTRAF, ETFA, CAPNS1,
USP32, FUCA2, CD63, ARMCX3, PDCD10, MAPK6, EBAG9, SF3B6, NBPF11, NDUFB2, PHB2, RPL36AL, TSTD1, NDUFC1, SYPL1, NDUFV2, ISCA1, RNF11, SSR2, KRCC1, PFDN5, TCEAL4, H2AC6, CRIP2, PSMC6,
UBA2, ZNF367, TCEAL1, SRSF9, CAPZA1, FTL, PSMA1, RARS1, AMIGO2, POLR2H, MRPL49, MTCH2, ATP5MF, PSMB5, B2M, EEIG2, EBPL, ISCU, ALDH9A1, FMR1, TBCB, GET1, LOC100129361, APPBP2, PPIB

Down-regulated or lower (125):
- RPS19 (ribosomal protein S19)
- UBB (ubiquitin B)
- CEP15 (centrosomal protein 15)
- RPL7 (ribosomal protein L7)
- COX6C (cytochrome c oxidase subunit 6C)
- HNRNPAB (heterogeneous nuclear ribonucleoprotein A/B)
- HMGN1 (high mobility group nucleosome binding domain 1)
- RPS2 (ribosomal protein S2)
- RPL9 (ribosomal protein L9)
- COX7A2 (cytochrome c oxidase subunit 7A2)
- CFL1 (cofilin 1)
- H4C3 (H4 clustered histone 3)
- RPL7A (ribosomal protein L7a)
- RPS24 (ribosomal protein S24)
- RRM2 (ribonucleotide reductase regulatory subunit M2)
- PABPC1 (poly(A) binding protein cytoplasmic 1)
- SLC39A6 (solute carrier family 39 member 6)
- HMGN2 (high mobility group nucleosomal binding domain 2)
- RPS13 (ribosomal protein S13)
- MT-ND3 (mitochondrially encoded NADH dehydrogenase 3)
- RPS23 (ribosomal protein S23)
- MT-CO2 (mitochondrially encoded cytochrome c oxidase II)
- H3-3B (H3.3 histone B)
- RPS29 (ribosomal protein S29)
- RPL12 (ribosomal protein L12)
- RPS6 (ribosomal protein S6)
- NPM1 (nucleophosmin 1)
- H2AZ1 (H2A.Z variant histone 1)
- RPS7 (ribosomal protein S7)
- FTH1P5 (ferritin heavy chain 1 pseudogene 5)
- RPS4X (ribosomal protein S4 X-linked)
- FAU (FAU ubiquitin like and ribosomal protein S30 fusion)
- TXNDC5 (thioredoxin domain containing 5)
- AGR2 (anterior gradient 2, protein disulphide isomerase family member)
- KRT18 (keratin 18)
- RPS14 (ribosomal protein S14)
- SLC25A5 (solute carrier family 25 member 5)
- UGDH (UDP-glucose 6-dehydrogenase)
- TPT1 (tumor protein, translationally-controlled 1)
- RPL37A (ribosomal protein L37a)
- RPS17 (ribosomal protein S17)
- RPS12 (ribosomal protein S12)
- TUBA1C (tubulin alpha 1c)
- UBC (ubiquitin C)
- RPS5 (ribosomal protein S5)
- RPLP0P6 (ribosomal protein lateral stalk subunit P0 pseudogene 6)
- RPL34 (ribosomal protein L34)
- RPL13A (ribosomal protein L13a)
- KARS1 (lysyl-tRNA synthetase 1)
- TUBA1B (tubulin alpha 1b)
- ACTG1 (actin gamma 1)
- MT-ATP6 (mitochondrially encoded ATP synthase 6)
- RPL24 (ribosomal protein L24)
- TSPAN13 (tetraspanin 13)
- RPS16 (ribosomal protein S16)
- PCLAF (PCNA clamp associated factor)
- PTMA (prothymosin alpha)
- EEF1A1P9 (eukaryotic translation elongation factor 1 alpha 1 pseudogene 9)
- RPS18 (ribosomal protein S18)
- RPL10A (ribosomal protein L10a)
- TUBA1A (tubulin alpha 1a)
- EIF4G2 (eukaryotic translation initiation factor 4 gamma 2)
- TMSB10 (thymosin beta 10)
- RPL27A (ribosomal protein L27a)
- SLIRP (SRA stem-loop interacting RNA binding protein)
- RPS15A (ribosomal protein S15a)
- NQO1 (NAD(P)H quinone dehydrogenase 1)
- EEF1A1 (eukaryotic translation elongation factor 1 alpha 1)
- HSP90AA1 (heat shock protein 90 alpha family class A member 1)
- RPS20 (ribosomal protein S20)
- RPS3 (ribosomal protein S3)
- EEF1B2 (eukaryotic translation elongation factor 1 beta 2)
- CALM2 (calmodulin 2)
- RPS25 (ribosomal protein S25)
- RPL36A (ribosomal protein L36a)
- ACTB (actin beta)
- MT-ND4 (mitochondrially encoded NADH dehydrogenase 4)
- HSPD1 (heat shock protein family D (Hsp60) member 1)
- RPS21 (ribosomal protein S21)
- RPSA (ribosomal protein SA)
- RPLP0 (ribosomal protein lateral stalk subunit P0)
- RPL13 (ribosomal protein L13)
- RPL32 (ribosomal protein L32)
- TFF1 (trefoil factor 1)
- HNRNPA1 (heterogeneous nuclear ribonucleoprotein A1)
- TUBB (tubulin beta class I)
- HMGB1 (high mobility group box 1)
- MIR1244-3 (microRNA 1244-3)
- DCAF6 (DDB1 and CUL4 associated factor 6)
- RPS11 (ribosomal protein S11)
- HSPA8 (heat shock protein family A (Hsp70) member 8)
- RPL39 (ribosomal protein L39)
- RPL21 (ribosomal protein L21)
- MT-CO1 (mitochondrially encoded cytochrome c oxidase I)
- TUBB4B (tubulin beta 4B class IVb)
- MARCKSL1 (MARCKS like 1)
- DRG1 (developmentally regulated GTP binding protein 1)
- CKS2 (CDC28 protein kinase regulatory subunit 2)
- RPL41 (ribosomal protein L41)
- RPL3 (ribosomal protein L3)
- RPL27 (ribosomal protein L27)
- NONO (non-POU domain containing octamer binding)
- TOMM5 (translocase of outer mitochondrial membrane 5)
- RPL6 (ribosomal protein L6)
- C14orf119 (chromosome 14 open reading frame 119)
- EIF4A1 (eukaryotic translation initiation factor 4A1)
- NACA (nascent polypeptide associated complex subunit alpha)
- TMSB4X (thymosin beta 4 X-linked)
- PSMD6 (proteasome 26S subunit, non-ATPase 6)
- SERPINA3 (serpin family A member 3)
- MRFAP1 (Morf4 family associated protein 1)
- RPL30 (ribosomal protein L30)
- RPLP1 (ribosomal protein lateral stalk subunit P1)
- RPS27 (ribosomal protein S27)
- RPL23A (ribosomal protein L23a)
- HUWE1 (HECT, UBA and WWE domain containing E3 ubiquitin protein ligase 1)
- GAPDH (glyceraldehyde-3-phosphate dehydrogenase)
- RPL13AP6 (ribosomal protein L13a pseudogene 6)
- RPS3A (ribosomal protein S3A)
- H3P6 (H3 histone pseudogene 6)
- MT-ND2 (mitochondrially encoded NADH dehydrogenase 2)
- PABPC3 (poly(A) binding protein cytoplasmic 3)
- RPL35 (ribosomal protein L35)
- HNRNPA1P10 (heterogeneous nuclear ribonucleoprotein A1 pseudogene 10)
- LXN (latexin)
